BRD-K64642496_-666_THP1_6.0_h_40.0_um
Homo sapiens, Harmonizome dataset LINCS L1000 CMAP Signatures of Differentially Expressed Genes for Small Molecules

Set type: small molecule perturbation
Association: gene-small molecule associations by differential expression of gene following small molecule perturbation
Measurement: gene expression by L1000 assay

Increased expression (119):
- ACTG2 (actin gamma 2, smooth muscle)
- ADAMDEC1 (ADAM like decysin 1)
- ADIRF (adipogenesis regulatory factor)
- AMIGO2 (adhesion molecule with Ig like domain 2)
- APOLD1 (apolipoprotein L domain containing 1)
- AQP1 (aquaporin 1 (Colton blood group))
- ARG2 (arginase 2)
- ASNS (asparagine synthetase (glutamine-hydrolyzing))
- ATF3 (activating transcription factor 3)
- CADM1 (cell adhesion molecule 1)
- CBS (cystathionine beta-synthase)
- CCL4 (C-C motif chemokine ligand 4)
- CD24 (CD24 molecule)
- CD40 (CD40 molecule)
- CD47 (CD47 molecule)
- CDH1 (cadherin 1)
- CHAC1 (ChaC glutathione specific gamma-glutamylcyclotransferase 1)
- CLC (Charcot-Leyden crystal galectin)
- CLDN3 (claudin 3)
- CLDN7 (claudin 7)
- CLIC4 (CLIC family member 4)
- CPA3 (carboxypeptidase A3)
- CPE (carboxypeptidase E)
- CRABP1 (cellular retinoic acid binding protein 1)
- CTNND1 (catenin delta 1)
- DACH1 (dachshund family transcription factor 1)
- DDIT3 (DNA damage inducible transcript 3)
- DDIT4 (DNA damage inducible transcript 4)
- DEPP1 (DEPP autophagy regulator 1)
- DPP4 (dipeptidyl peptidase 4)
- EDN1 (endothelin 1)
- EEF1A2 (eukaryotic translation elongation factor 1 alpha 2)
- EGLN3 (egl-9 family hypoxia inducible factor 3)
- EMP1 (epithelial membrane protein 1)
- ENPEP (glutamyl aminopeptidase)
- ENPP4 (ectonucleotide pyrophosphatase/phosphodiesterase 4)
- EPAS1 (endothelial PAS domain protein 1)
- EPCAM (epithelial cell adhesion molecule)
- FHL1 (four and a half LIM domains 1)
- FLT1 (fms related receptor tyrosine kinase 1)
- FSD1 (fibronectin type III and SPRY domain containing 1)
- GADD45A (growth arrest and DNA damage inducible alpha)
- GAREM1 (GRB2 associated regulator of MAPK1 subtype 1)
- GDF15 (growth differentiation factor 15)
- GJA1 (gap junction protein alpha 1)
- GPNMB (glycoprotein nmb)
- GREM1 (gremlin 1, DAN family BMP antagonist)
- GRIA2 (glutamate ionotropic receptor AMPA type subunit 2)
- GULP1 (GULP PTB domain containing engulfment adaptor 1)
- H1-0 (H1.0 linker histone)
- H1-2 (H1.2 linker histone, cluster member)
- HEPH (hephaestin)
- HERPUD1 (homocysteine inducible ER protein with ubiquitin like domain 1)
- HLA-DQA1 (major histocompatibility complex, class II, DQ alpha 1)
- HOPX (HOP homeobox)
- HSD17B6 (hydroxysteroid 17-beta dehydrogenase 6)
- IFI27 (interferon alpha inducible protein 27)
- IFITM1 (interferon induced transmembrane protein 1)
- IGFBP5 (insulin like growth factor binding protein 5)
- INSM1 (INSM transcriptional repressor 1)
- JMJD1C (jumonji domain containing 1C)
- JUND (JunD proto-oncogene, AP-1 transcription factor subunit)
- KLHDC2 (kelch domain containing 2)
- KRT18 (keratin 18)
- KRT20 (keratin 20)
- LDB3 (LIM domain binding 3)
- LDOC1 (LDOC1 regulator of NFKB signaling)
- LGALS4 (galectin 4)
- LMO3 (LIM domain only 3)
- MAOA (monoamine oxidase A)
- MAP7 (microtubule associated protein 7)
- MYH11 (myosin heavy chain 11)
- NFIL3 (nuclear factor, interleukin 3 regulated)
- NTRK2 (neurotrophic receptor tyrosine kinase 2)
- NUPR1 (nuclear protein 1, transcriptional regulator)
- PAPSS2 (3'-phosphoadenosine 5'-phosphosulfate synthase 2)
- PCK1 (phosphoenolpyruvate carboxykinase 1)
- PCK2 (phosphoenolpyruvate carboxykinase 2, mitochondrial)
- PDGFA (platelet derived growth factor subunit A)
- PDLIM3 (PDZ and LIM domain 3)
- PELI1 (pellino E3 ubiquitin protein ligase 1)
- PLCB4 (phospholipase C beta 4)
- PLN (phospholamban)
- PLPP1 (phospholipid phosphatase 1)
- PLVAP (plasmalemma vesicle associated protein)
- PNMA2 (PNMA family member 2)
- PPP1R3C (protein phosphatase 1 regulatory subunit 3C)
- PRUNE2 (prune homolog 2 with BCH domain)
- PTP4A1 (protein tyrosine phosphatase 4A1)
- RGS5 (regulator of G protein signaling 5)
- RHOB (ras homolog family member B)
- RNASE1 (ribonuclease A family member 1, pancreatic)
- RPS6KA2 (ribosomal protein S6 kinase A2)
- RTN1 (reticulon 1)
- S100P (S100 calcium binding protein P)
- SARS1 (seryl-tRNA synthetase 1)
- SAT1 (spermidine/spermine N1-acetyltransferase 1)
- SCGB1D2 (secretoglobin family 1D member 2)
- SCGB2A2 (secretoglobin family 2A member 2)
- SEMA6A (semaphorin 6A)
- SERPINA1 (serpin family A member 1)
- SLC4A4 (solute carrier family 4 member 4)
- SLC7A11 (solute carrier family 7 member 11)
- SLC7A5 (solute carrier family 7 member 5)
- SOCS2 (suppressor of cytokine signaling 2)
- STAT1 (signal transducer and activator of transcription 1)
- STC2 (stanniocalcin 2)
- TACC2 (transforming acidic coiled-coil containing protein 2)
- TES (testin LIM domain protein)
- TMEM176A (transmembrane protein 176A)
- TMEM176B (transmembrane protein 176B)
- TRIB3 (tribbles pseudokinase 3)
- TRIM2 (tripartite motif containing 2)
- TSC22D3 (TSC22 domain family member 3)
- TXNIP (thioredoxin interacting protein)
- VEGFA (vascular endothelial growth factor A)
- WARS1 (tryptophanyl-tRNA synthetase 1)
- ZDHHC11 (zDHHC palmitoyltransferase 11)
- ZNF451 (zinc finger protein 451)

Decreased expression (69):
TRAF3IP3, ST6GAL1, ARHGEF6, CX3CR1, DEFB1, CES1, KYNU, CD151, PCYOX1L, LYPLA1, CHL1, FASTKD5, PTDSS1, WIPF1, XPO7, KCTD12, NQO1, PRKCB, FYB1, LTBP3, CXCL8, PRKCD, TGFBR2, FLRT2, FEN1,
SRPX, GLIPR1, GGH, PPIF, KRT10, PLAUR, CEBPA, ICMT, NACC2, ABHD2, GRWD1, NME4, CDC25A, MAFB, MEGF9, LTB, MED6, SELL, CKAP2, PTGES, CTR9, TNFSF10, INSIG1, PI3, MCM10,
ANXA6, LRRC59, CHMP7, UBE3C, CNPY3, TATDN2, SRSF1, CYBA, PLEKHB2, 1060P11.3, SERPINB3, BIRC5, TCN1, GSTP1, ADI1, CCNE2, GAS1, STK10, SLC16A3
